AC-24-NX95_1uM
Homo sapiens, Harmonizome dataset NIBR DRUG-seq U2OS MoA Box Gene Expression Profiles

Dose=1uM, (S)-blebbistatin, MYH9 gene inhibitor;MYH10 gene inhibitor targeting MYH9, MYH10 (Novartis, 5287792)

Link: https://pubchem.ncbi.nlm.nih.gov/compound/5287792
Set type: drug perturbation
Association: gene-drug perturbation associations by differential expression of gene following drug perturbation
Measurement: gene expression by RNA-seq

Increased expression (5):
- TIMM8B (translocase of inner mitochondrial membrane 8 homolog B)
- RUVBL2 (RuvB like AAA ATPase 2)
- MVP (major vault protein)
- CCNI (cyclin I)
- HSD17B10 (hydroxysteroid 17-beta dehydrogenase 10)

Decreased expression (2):
- CYFIP2 (cytoplasmic FMR1 interacting protein 2)
- DNAJB6 (DnaJ heat shock protein family (Hsp40) member B6)
